Gene list: CPC005 A375 24H-pd 158780-10.0
Species: Homo sapiens
Database: Enrichr library LINCS L1000 Chem Pert
Set type: genes differentially expressed after treatment with a drug or compound
Resource: https://clue.io/

Up-regulated or higher (85):
AAMDC ABAT ADCY2 ADH5 ANP32A AP3S2 ASB4 ASRGL1 ATG3 ATP11A ATP8B2 AURKA B9D2 BBS4 BPESC1 BTF3P11 C2CD5 C5 CCDC144A CCDC22 CCL25 CD163 CD7 CDH3 CDHR1
CDK16 CEP85 COL8A2 COLGALT2 CPA4 CRLF2 CROCC CRTC1 CRTC3 CRY2 CYSLTR2 DCAF10 DHX9 DNAH9 DNAJC9 DOCK9 DRD2 DYNC2LI1 ENTREP3 EPOR ERLIN1 ESR1 EZH1 FAM13B FOXG1
GABBR2 GAPDH GAR1 GDI2 GNA15 GREM2 GRID2 GRIK1 HESX1 HSD17B11 IGFBP1 ITGB5 JPT2 MAIP1 MNAT1 NRG1 OGFOD2 PCDH7 PLS1 POLR1HASP PPARG PPP4C RBM15B RRN3 SLC27A3
SMNDC1 SNCA THAP11 UBE2C ZNF839 ZNF84 ZNRF4 ZP2 ZPBP ZRSR2

Down-regulated or lower (51):
CEMP1, FAM182B, ACOX1, NPAS2, GHR, CCDC25, LHX1, WASHC3, CDS2, FKBP1A, EIF5A, DDX4, SHC1, CRYZ, CXCR5, CCHCR1, CDC14B, KRTAP9-9, GINS3, ASF1B, MAP4K5, PNOC, KIR3DL1, CCZ1, NRF1,
COPS8, FZD7, MAPKAPK5, ADRB3, NR5A2, FLJ11292, MAN2B1, RLBP1, DBI, CALCRL, IFT122, GRM8, DYNC1LI2, CYP1A1, ENPP1, ACKR4, BBS9, BMP3, GRN, HNRNPDL, ARL1, IGF1R, ISL1, CWH43, DDR1,
HES1
